0198306-0000-7064
Homo sapiens, Harmonizome dataset CMAP Signatures of Differentially Expressed Genes for Small Molecules

Set type: small molecule perturbation
Association: gene-small molecule associations by differential expression of gene following small molecule perturbation
Measurement: gene expression by microarray

Increased expression (99):
- MINK1 (misshapen like kinase 1)
- KIAA0319L (KIAA0319 like)
- TNFSF13 (TNF superfamily member 13)
- LYRM9 (LYR motif containing 9)
- HLA-DMA (major histocompatibility complex, class II, DM alpha)
- IL22 (interleukin 22)
- FLOT1 (flotillin 1)
- DTX2 (deltex E3 ubiquitin ligase 2)
- PPP1R37 (protein phosphatase 1 regulatory subunit 37)
- NEK1 (NIMA related kinase 1)
- ARVCF (ARVCF delta catenin family member)
- TLN2 (talin 2)
- ZNF117 (zinc finger protein 117)
- BICRA (BRD4 interacting chromatin remodeling complex associated protein)
- MMP19 (matrix metallopeptidase 19)
- IL11 (interleukin 11)
- HPS1 (HPS1 biogenesis of lysosomal organelles complex 3 subunit 1)
- SCUBE2 (signal peptide, CUB domain and EGF like domain containing 2)
- CC2D1A (coiled-coil and C2 domain containing 1A)
- ASB9 (ankyrin repeat and SOCS box containing 9)
- RPL10 (ribosomal protein L10)
- ADCK2 (aarF domain containing kinase 2)
- CHST8 (carbohydrate sulfotransferase 8)
- PBXIP1 (PBX homeobox interacting protein 1)
- FLCN (folliculin)
- USP20 (ubiquitin specific peptidase 20)
- HMOX1 (heme oxygenase 1)
- BTG2 (BTG anti-proliferation factor 2)
- FH (fumarate hydratase)
- GRB7 (growth factor receptor bound protein 7)
- USP34 (ubiquitin specific peptidase 34)
- OGFOD3 (2-oxoglutarate and iron dependent oxygenase domain containing 3)
- CRY2 (cryptochrome circadian regulator 2)
- ARAP1 (ArfGAP with RhoGAP domain, ankyrin repeat and PH domain 1)
- SBNO2 (strawberry notch homolog 2)
- MAP3K12 (mitogen-activated protein kinase kinase kinase 12)
- FERMT2 (FERM domain containing kindlin 2)
- KDELR3 (KDEL endoplasmic reticulum protein retention receptor 3)
- VPS9D1 (VPS9 domain containing 1)
- ADARB1 (adenosine deaminase RNA specific B1)
- SLC2A6 (solute carrier family 2 member 6)
- PLIN2 (perilipin 2)
- EPHB2 (EPH receptor B2)
- NYNRIN (NYN domain and retroviral integrase containing)
- SLC10A3 (solute carrier family 10 member 3)
- VDR (vitamin D receptor)
- DDX6 (DEAD-box helicase 6)
- CHST10 (carbohydrate sulfotransferase 10)
- TSPAN9 (tetraspanin 9)
- HLA-F (major histocompatibility complex, class I, F)
- EPHX2 (epoxide hydrolase 2)
- SLC24A3 (solute carrier family 24 member 3)
- RIN1 (Ras and Rab interactor 1)
- NPR2 (natriuretic peptide receptor 2)
- CAPN9 (calpain 9)
- GLYR1 (glyoxylate reductase 1 homolog)
- RNASEL (ribonuclease L)
- PLCD1 (phospholipase C delta 1)
- KREMEN2 (kringle containing transmembrane protein 2)
- SERPINA5 (serpin family A member 5)
- SLC4A4 (solute carrier family 4 member 4)
- GAS7 (growth arrest specific 7)
- ZNF204P (zinc finger protein 204, pseudogene)
- CRLF1 (cytokine receptor like factor 1)
- MPP2 (MAGUK p55 scaffold protein 2)
- ARID3B (AT-rich interaction domain 3B)
- SCAMP1 (secretory carrier membrane protein 1)
- PHLDB1 (pleckstrin homology like domain family B member 1)
- HLA-DQB1 (major histocompatibility complex, class II, DQ beta 1)
- PODNL1 (podocan like 1)
- ACTR8 (actin related protein 8)
- NRSN2 (neurensin 2)
- DEAF1 (DEAF1 transcription factor)
- SLC4A7 (solute carrier family 4 member 7)
- ATN1 (atrophin 1)
- IQCK (IQ motif containing K)
- PBX2 (PBX homeobox 2)
- ANKMY1 (ankyrin repeat and MYND domain containing 1)
- HDAC5 (histone deacetylase 5)
- FARP1 (FERM, ARH/RhoGEF and pleckstrin domain protein 1)
- CCDC85C (coiled-coil domain containing 85C)
- RARG (retinoic acid receptor gamma)
- USP5 (ubiquitin specific peptidase 5)
- ACAD10 (acyl-CoA dehydrogenase family member 10)
- BLNK (B cell linker)
- SPG21 (SPG21 abhydrolase domain containing, maspardin)
- ALKBH4 (alkB homolog 4, lysine demethylase)
- TLE2 (TLE family member 2, transcriptional corepressor)
- LY6G6C (lymphocyte antigen 6 family member G6C)
- SLC48A1 (solute carrier family 48 member 1)
- FUT6 (fucosyltransferase 6)
- SLC7A1 (solute carrier family 7 member 1)
- SPPL2B (signal peptide peptidase like 2B)
- GRB10 (growth factor receptor bound protein 10)
- KDM4B (lysine demethylase 4B)
- TMEM63A (transmembrane protein 63A)
- EHMT1 (euchromatic histone lysine methyltransferase 1)
- WWOX (WW domain containing oxidoreductase)
- TLR5 (toll like receptor 5)

Decreased expression (99):
- AGPAT3 (1-acylglycerol-3-phosphate O-acyltransferase 3)
- ARHGEF26 (Rho guanine nucleotide exchange factor 26)
- ARMC6 (armadillo repeat containing 6)
- B3GALT4 (beta-1,3-galactosyltransferase 4)
- B3GNT2 (UDP-GlcNAc:betaGal beta-1,3-N-acetylglucosaminyltransferase 2)
- BAGE (B melanoma antigen)
- CATSPERZ (catsper channel auxiliary subunit zeta)
- CBL (Cbl proto-oncogene)
- CBX8 (chromobox 8)
- CD302 (CD302 molecule)
- CHSY1 (chondroitin sulfate synthase 1)
- CRYBB2P1 (crystallin beta B2 pseudogene 1)
- DENND4A (DENN domain containing 4A)
- DEPDC5 (DEP domain containing 5, GATOR1 subcomplex subunit)
- DNA2 (DNA replication helicase/nuclease 2)
- DNTTIP2 (deoxynucleotidyltransferase terminal interacting protein 2)
- DRC8 (dynein regulatory complex subunit 8)
- DUSP4 (dual specificity phosphatase 4)
- DUSP5 (dual specificity phosphatase 5)
- EGR3 (early growth response 3)
- ENTPD7 (ectonucleoside triphosphate diphosphohydrolase 7)
- EOGT (EGF domain specific O-linked N-acetylglucosamine transferase)
- EPHA2 (EPH receptor A2)
- F3 (coagulation factor III, tissue factor)
- FAM86C1P (family with sequence similarity 86 member C1, pseudogene)
- FBXO5 (F-box protein 5)
- FLT4 (fms related receptor tyrosine kinase 4)
- FRMD1 (FERM domain containing 1)
- GABPA (GA binding protein transcription factor subunit alpha)
- GNG10 (G protein subunit gamma 10)
- GTF3C4 (general transcription factor IIIC subunit 4)
- H1-0 (H1.0 linker histone)
- HDAC11 (histone deacetylase 11)
- HDAC4 (histone deacetylase 4)
- HMGB3 (high mobility group box 3)
- IER5 (immediate early response 5)
- JMJD4 (jumonji domain containing 4)
- KLF11 (KLF transcription factor 11)
- KLF3 (KLF transcription factor 3)
- LARP6 (La ribonucleoprotein 6, translational regulator)
- LBR (lamin B receptor)
- LINS1 (lines homolog 1)
- LZTS3 (leucine zipper tumor suppressor family member 3)
- MAGOHB (mago homolog B, exon junction complex subunit)
- MATK (megakaryocyte-associated tyrosine kinase)
- MICAL3 (microtubule associated monooxygenase, calponin and LIM domain containing 3)
- MT1HL1 (metallothionein 1H like 1)
- MTCL1 (microtubule crosslinking factor 1)
- MTCP1 (mature T cell proliferation 1)
- NAV2 (neuron navigator 2)
- NHLRC2 (NHL repeat containing 2)
- OR7E156P (olfactory receptor family 7 subfamily E member 156 pseudogene)
- PCNX4 (pecanex 4)
- PDP1 (pyruvate dehydrogenase phosphatase catalytic subunit 1)
- PLA2G12A (phospholipase A2 group XIIA)
- PLEKHF1 (pleckstrin homology and FYVE domain containing 1)
- PLK2 (polo like kinase 2)
- PRSS23 (serine protease 23)
- PTK6 (protein tyrosine kinase 6)
- R3HCC1L (R3H domain and coiled-coil containing 1 like)
- RAB40C (RAB40C, member RAS oncogene family)
- RAC3 (Rac family small GTPase 3)
- RASGRP1 (RAS guanyl releasing protein 1)
- RPA2 (replication protein A2)
- RPGRIP1L (RPGRIP1 like)
- RRN3 (RNA polymerase I transcription factor RRN3)
- RRP9 (ribosomal RNA processing 9, U3 small nucleolar RNA binding protein)
- RRS1 (regulator of ribosome synthesis 1)
- RTL10 (retrotransposon Gag like 10)
- SAMHD1 (SAM and HD domain containing deoxynucleoside triphosphate triphosphohydrolase 1)
- SGCE (sarcoglycan epsilon)
- SGTA (small glutamine rich tetratricopeptide repeat co-chaperone alpha)
- SIDT1 (SID1 transmembrane family member 1)
- SLC68A1 (solute carrier family 68 member 1)
- SMG1 (SMG1 nonsense mediated mRNA decay associated PI3K related kinase)
- SPAG1 (sperm associated antigen 1)
- STAG3 (STAG3 cohesin complex component)
- TANC2 (tetratricopeptide repeat, ankyrin repeat and coiled-coil containing 2)
- TFB2M (transcription factor B2, mitochondrial)
- TMA16 (translation machinery associated 16 homolog)
- TMC7 (transmembrane channel like 7)
- TMEM38B (transmembrane protein 38B)
- TRAF6 (TNF receptor associated factor 6)
- TUBA3C (tubulin alpha 3c)
- UGGT1 (UDP-glucose glycoprotein glucosyltransferase 1)
- VGF (VGF nerve growth factor inducible)
- VIPR1 (vasoactive intestinal peptide receptor 1)
- WDR76 (WD repeat domain 76)
- WLS (Wnt ligand secretion mediator)
- WWC2 (WW and C2 domain containing 2)
- ZBTB3 (zinc finger and BTB domain containing 3)
- ZBTB6 (zinc finger and BTB domain containing 6)
- ZNF33B (zinc finger protein 33B)
- ZNF354A (zinc finger protein 354A)
- ZNF419 (zinc finger protein 419)
- ZNF675 (zinc finger protein 675)
- ZNF696 (zinc finger protein 696)
- ZNF862 (zinc finger protein 862)
- ZNHIT2 (zinc finger HIT-type containing 2)
